# Druggable E2F-Driven Mettl Panc-1 GSE146806 1

Organism: Homo sapiens
Source: Enrichr library RNAseq Automatic GEO Signatures Human
Set type: genes differentially expressed between conditions of a GEO RNA-seq study

Up-regulated or higher (250):
ABCA2, ABCC10, ABCC3, ABCG2, ADAMTS1, ADAMTS15, ADGRB2, AGPAT2, AHR, ALDH3B1, AMOTL1, ARHGAP17, ARHGEF6, ARL4C, ARMC9, ARMCX3, ARRB1, ARSI, ATF7IP2, ATP9A, B3GNT7, B4GALNT4, BCL2L11, BHLHE41, BMF,
BTBD2, C1QTNF6, C2CD4C, CA5B, CACNB3, CACNG4, CAPN5, CAT, CCDC92, CD99L2, CDKN1A, CEND1, CITED2, CITED4, CLIP2, CLU, CMTM6, CNNM1, COL1A1, COL6A1, CRABP2, CREB3L1, CRIP1, CRIP2, CTDSP2,
CTNNBIP1, CTSD, CTSH, CTSL, CTXN1, CYP1B1, CYS1, D2HGDH, DOP1B, DPP3, DTX3, DYRK1B, ECE1, EDARADD, EDN1, EFHD1, ERBB2, FAAP100, FADS2, FAM43A, FAM43B, FAM89B, FBXO10, FGFR3, FKBP1B,
FZD4, GALM, GJB2, GPRIN2, GPX1, GPX4, GRB10, GRIP2, GSN, GTF2IP4, H2AC6, H6PD, HDAC5, HOXC13, HPS3, IAH1, IDH1, IER5L, IFITM1, IGF2, INHBB, IQSEC2, IRF2BP2, IRS1, ITM2C,
ITPK1, JCAD, KAT6B, KCNIP3, KCNK15, KCNK3, KDELR3, KLF13, LGALS3, LGR4, LHPP, LLGL2, LMF1, LMNTD2, LPCAT2, LSS, LXN, LY6E, LYNX1, MAGED1, MAGED2, MAN2B2, MAP3K12, MDGA1, MDK,
MEST, MICAL2, MIDEAS, MIMS2, MKNK2, MLXIP, MMP2, MOSPD1, MUC3A, MXD4, MXRA5, MXRA8, MYD88, MYL9, MYRF, NACAD, NANOS1, NAV1, NBL1, NEK9, NFATC2, NID1, NPEPL1, NPTXR, NR2F1,
NR2F2, NRBP2, NUDT4, OLFML2A, OPN3, ORAI3, OSBPL5, PADI2, PBXIP1, PCBP4, PDE5A, PDLIM1, PEG10, PINK1, PITPNM1, PLAGL2, PLK2, PLPP3, PLXND1, PRAF2, PRMT2, PSAP, PTK7, PTPRS, RAB31,
RAB3D, RALGDS, RARG, RASD2, RASGEF1A, RASL11A, REEP2, RET, RHOB, RILPL2, RNPEPL1, RTL10, RTL8C, RYR1, S100A13, SAMD11, SARM1, SCARB1, SCD, SDC3, SDK1, SEMA3F, SERPINH1, SEZ6L2, SH3BGRL3,
SHH, SHISA4, SHISA5, SLC2A12, SLC30A1, SLC39A11, SLC43A2, SLC4A8, SLC66A3, SLC6A6, SMAD6, SNPH, SNTA1, SPARC, SSH3, STAC, STXBP5, SUSD2, TCF7L1, TFAP2A, TGM2, THBS1, THNSL2, THSD4, TM7SF2,
TMEM106B, TMEM120A, TMEM129, TMPRSS2, TMSB4X, TNNT1, TNS3, TP53I11, TP53I3, TP53INP2, TRIB2, TSC22D1, TSPAN18, TUBA1A, TYRO3, UBE3B, UBFD1, UNC93B1, VPS39, VWA1, XXYLT1, ZFP36L1, ZNF217, ZNF532, ZNF580

Down-regulated or lower (250):
NES, CMIP, BUB1, LAMC2, B3GLCT, CALR, BIRC3, ECT2, PCNA, IER3, NCAPG2, KPNA2, TM4SF1, WWC1, ANPEP, HAT1, DDIT3, RNF19B, NDC80, ARPP19, IFFO2, HNRNPUL2, MBP, PCBP1, DNMT1,
LYPLA1, EIF1AX, ANKRD33B, SUPT16H, GFM1, MTRNR2L12, RTN4, CTNNAL1, NUSAP1, ITGBL1, UAP1, PRR13, VEZT, STMN1, MARCHF4, ANGPTL4, CD44, ADGRG6, HDGF, NUCLEOLIN, HPRT1, HJURP, NFKB2, PRMT5, SNRPB2,
SGMS2, CCN1, NUP153, PSMD2, GDF15, PLAU, MERTK, SFXN1, MCM7, CLDN1, VTI1B, GSPT1, SLCO4A1, TCP1, ABL2, NAV2, ICAM1, CD59, EIF2S3, DKC1, FEM1B, PRIM1, NT5E, ITGA2, CCT2,
FNDC3B, ATAD2, FOSL1, WNT5B, TMEM156, ADSS2, SLFN13, WWTR1, EBNA1BP2, FGF2, TUBB, UHRF1, ZWINT, LOC102724594, PGRMC1, CDK6, SQSTM1, UCHL5, SLC2A1, ETS1, PSMC3, PCLAF, PRR11, LAYN, SHC1,
SMS, TCEA1, NTN4, SHCBP1, HMMR, SPIRE1, SPAG9, BUB3, NCEH1, TSN, PSMB2, LDHB, MT2A, MELK, NCAPH, CCDC9B, METTL3, SPATS2L, PLIN2, HYOU1, NSUN2, KIF2C, SLC38A2, CTPS1, DEPDC1B,
MYEOV, KIF11, EIF3B, AMIGO2, GCNT2, TK1, HNRNPA2B1, MT1L, PTX3, TYMS, CCT6A, RTN3, ITGA3, HLA-A, CCT4, CBX3, BACE2, COXFA4L3, NCAPG, PTP4A1, NFE2L3, TUBA1C, DDX47, TMEM14B, ROR1,
MYPN, TJP2, MESD, TMEM14C, PTPN1, TPX2, MCTP1, COTL1, SETD7, B3GNT5, ETS2, GTPBP4, ANLN, CLSPN, ANKRD1, EIF4EBP2, PKM, TMPO, CDC50A, ZC3H15, ELK3, CORO1C, IFRD1, FANCI, RACGAP1,
IL6R, SPNS2, MAP3K14, PSMC1, HMGA1, FANCD2, LEPROT, AFF4, DTL, HNRNPH1, SH3BP4, TXNRD1, KIF4A, TFAM, GFPT1, RTKN2, CDC6, NPM1, MCM3, AURKA, IL32, PODXL, ACP7, H2AZ1, FUS,
CEP55, RRM1, VAPA, ELOVL2, SMOX, GLRX3, CDK1, PSMC4, EIF4G2, PRKACB, CRYBG1, NUP58, DDX39A, SMIM13, PARN, UBASH3B, MORF4L2, ARFGEF2, TMEM135, MPV17L, PLK1, PDZD8, MCM10, NUS1, SPAG5,
MAD2L1, NOP58, DICER1, PA2G4, PRPS1, KNSTRN, GINS1, EIF3C, POLA2, LIMA1, PVR, RASAL2, CLTB, AURKB, MCM6, POLR1E, SH2D5, PALM2AKAP2, NF2, ACADVL, BPNT2, CD68, SERPINE1, NOMO1, TUBA1B

Study: GSE146806
